# CPC006 HA1E 24H-(-)-gallocatechin gallate-88.8

Organism: Homo sapiens
Source: Enrichr library LINCS L1000 Chem Pert
Set type: genes differentially expressed after treatment with a drug or compound
Resource: https://clue.io/

Up-regulated or higher (179):
HIC2, VWA7, ARHGAP28, GFRA2, TNFAIP8, MAPRE3, LOC145678, PKP3, CTNNA2, CEP135, TNFRSF21, CBX3, CCDC121, CST8, ADGRB2, LAMB1, MEIS3P1, PHF3, ACTL7A, EMX2, KIF18B, DLEC1, ING1, CIRBP, CLCN4,
GNL3L, SYK, EZH2, CYLD, NUP214, ITSN1, CEP83, CAMSAP2, NSUN5P1, HDAC6, DDIT4, ALOX5AP, DTNA, UBQLN2, ARL4A, MTMR7, AGO2, ACSF2, FBXO9, STAT3, CCDC40, ANP32A, HRC, BTBD2, PCCB,
BTF3P11, ARPC2, EFNB2, KIF1B, PRX, TAF4, MLEC, HNRNPH3, LIN7A, ARHGEF18, CCDC106, CA12, DGAT1, HYOU1, JPT2, ABLIM1, FZD3, OR2B2, INF2, MTERF4, ELOVL6, CTBP1, PRNP, ATG9A, DCTD,
ABCA1, ARHGEF6, DIPK2B, FBXL6, ENC1, LOXL1, NCAPD2, GPHN, MAP2K2, BMP7, RTN3, ALDH1L1, NRG1, KAZALD1, CA4, CCL25, FZR1, ATP5PO, ATF1, INO80B, C2orf68, GLUL, HFE, NPAS1, ACTG1,
HNRNPAB, CLOCK, FAM184A, WASHC3, HUNK, AZGP1P1, SULT1E1, RBM15B, DDB2, NCR3, HSD17B11, DTL, TBC1D1, DHRS7, NOSIP, GAA, ASRGL1, SNCA, MVB12B, OGT, CPNE6, CLDN7, AHR, PUS7L, ATXN10,
GET1, NSUN5, AGR2, ASMTL, CNPY2, CCHCR1, OAT, SYNGR3, CCDC177, IL16, BAZ2A, ELAVL2, ELMO3, ATP2B1, GATA1, GPR50, GRID2, AP2S1, NR1H2, NBR1, AURKA, RUSF1, PPP6R1, KAT8, GNAT1,
FBXO24, FUT1, ADCY2, STXBP1, EDEM2, KRT4, HNF4G, EIF6, ACO2, GYS1, KBTBD2, APOE, CDH3, FOXL1, HAVCR1, CDK6, SMC1A, KIF5C, ERLIN1, ERAP1, OXSR1, APOBEC3G, UBE2C, AKR1B1, TJAP1,
CREB3L1, MPZL1, PGAM1, CDHR1

Down-regulated or lower (165):
ABCC3, ABCG1, ACO2, ACOX1, ADCK2, ADCY2, ADD3, AICDA, AIMP2, AKR1C1, AKT1, ALDH18A1, ALPL, AMOT, ANK1, AP3D1, APC, APC2, APOOL, ARHGAP28, ASPH, ATF7IP, ATP6V1D, ATP8A1, ATXN2L,
B4GALT7, B9D1, BAHD1, BIN1, BIRC2, BIRC7, BLVRA, BLZF1, BTF3, C11orf71, C22orf31, CA12, CADM4, CAMLG, CAPRIN1, CASQ2, CBFA2T2, CCDC59, CCL5, CCNC, CCNL2, CCSER2, CD164, CD24, CD36,
CD40, CD86, CDC25A, CDC5L, CDH2, CDK2, CDKL3, CDKN2D, CEP135, CGREF1, CHRNA4, CIZ1, CLPX, CLTA, COCH, COLGALT2, COPZ2, CPNE6, CR2, CTDP1, CTDSP1, CYP1A1, CYP21A2, CYP2A6, DAXX,
DDX3X, DENR, DHX34, DHX9, DNAH3, DNAH6, DNAJB6, DNAJC22, DNAJC9, DOCK9, DRAM1, DSG2, EDNRB, EGFR, EGOT, EHMT1, EIF3M, EIF5A, ELOC, ERBIN, ERG, FGA, FLAD1, FRZB, FTSJ1,
GABRG2, GADD45B, GBE1, GFI1B, GHR, GLRB, GM2A, GORASP2, GRN, GTF2E2, GUK1, H2BC4, HMGCS1, HROB, IL1R1, KLK13, LHCGR, MAPKAPK2, MCUR1, ME2, MFNG, MPP3, N4BP2L2-IT2, NAXD, NKAPD1,
NOLC1, NOTCH1, NPR2, NR2F6, NUP133, NUS1P3, ODR4, OGFRL1, OXCT1, P4HA2, PIGB, PLA2G15, PLOD3, POP4, PRCP, PSMD9, PTPRF, PXN, RECK, RETREG2, RFX5, RGS2, RPN1, SLC37A4, SLC75A1,
SPAG7, SPDL1, ST3GAL5, ST6GALNAC2, STAMBP, STAT5B, TJP1, TMEM109, TMEM230, TMEM268, TP53BP1, XBP1, YWHAH-AS1, ZSCAN18, ZSCAN2
